Set: BRD-A40163033
Species: Homo sapiens
Database: Harmonizome dataset LINCS L1000 CMAP Chemical Perturbation Consensus Signatures
Set type: small molecule perturbation
Association: gene-small molecule associations by differential expression of gene following small molecule perturbation
Measurement: gene expression by L1000 assay

Increased expression (1):
- DFFB (DNA fragmentation factor subunit beta)

Decreased expression (1):
- STUB1 (STIP1 homology and U-box containing protein 1)
